Set: BRD-K56751279_Y-39983_HS578T_3_h_0.04_um
Species: Homo sapiens
Database: Harmonizome dataset LINCS L1000 CMAP Signatures of Differentially Expressed Genes for Small Molecules
Set type: small molecule perturbation
Association: gene-small molecule associations by differential expression of gene following small molecule perturbation
Measurement: gene expression by L1000 assay

Increased expression (21):
NES IGLV2-23 IGL PTN 1060P11.3 PODXL ME1 EIF1AY DDX3Y IGKC JCHAIN CCNA1 CA12 SERPINF1 KDM5D TUBB6 SPATS2L LYN GPX3 SFTPB FCGBP

Decreased expression (29):
IGF2BP3, ADIRF, ATF3, PRPF4, COL11A1, NEFH, COL10A1, MANSC1, CCN1, PCP4, SC5D, EDN1, AMFR, CCN2, CPE, ANXA3, SORL1, IL7R, HBD, COMP, CITED2, SERINC5, BIRC3, S100P, HBB,
MME, THBS1, PRKACB, NT5E
